CPC001 PC3 24H-clofarabine-10.0
Homo sapiens, Enrichr library LINCS L1000 Chem Pert

Set type: genes differentially expressed after treatment with a drug or compound
Resource: https://clue.io/

Up-regulated or higher (69):
- ADH5 (alcohol dehydrogenase 5 (class III), chi polypeptide)
- AIRIM (AFG2 interacting ribosome maturation factor)
- AMDHD2 (amidohydrolase domain containing 2)
- AP2S1 (adaptor related protein complex 2 subunit sigma 1)
- APEH (acylaminoacyl-peptide hydrolase)
- APOC1 (apolipoprotein C1)
- APOE (apolipoprotein E)
- APOO (apolipoprotein O)
- AQP1 (aquaporin 1 (Colton blood group))
- ARHGAP33 (Rho GTPase activating protein 33)
- ARHGAP35 (Rho GTPase activating protein 35)
- ASCL1 (achaete-scute family bHLH transcription factor 1)
- ASRGL1 (asparaginase and isoaspartyl peptidase 1)
- ATF1 (activating transcription factor 1)
- ATN1 (atrophin 1)
- ATP2B1 (ATPase plasma membrane Ca2+ transporting 1)
- C1QA (complement C1q A chain)
- C1QB (complement C1q B chain)
- CACNA1I (calcium voltage-gated channel subunit alpha1 I)
- CCL17 (C-C motif chemokine ligand 17)
- CCL25 (C-C motif chemokine ligand 25)
- CCR9 (C-C motif chemokine receptor 9)
- CD4 (CD4 molecule)
- CDC14A (cell division cycle 14A)
- CDH3 (cadherin 3)
- CDHR1 (cadherin related family member 1)
- CDKN2D (cyclin dependent kinase inhibitor 2D)
- CEP76 (centrosomal protein 76)
- COL8A2 (collagen type VIII alpha 2 chain)
- CRY2 (cryptochrome circadian regulator 2)
- DNAJB4 (DnaJ heat shock protein family (Hsp40) member B4)
- DPT (dermatopontin)
- DYNC1LI2 (dynein cytoplasmic 1 light intermediate chain 2)
- EN1 (engrailed homeobox 1)
- EPHX2 (epoxide hydrolase 2)
- EPOR (erythropoietin receptor)
- EPS8L1 (EPS8 signaling adaptor L1)
- FBXL12 (F-box and leucine rich repeat protein 12)
- FERMT2 (FERM domain containing kindlin 2)
- FOSL2 (FOS like 2, AP-1 transcription factor subunit)
- GAPDH (glyceraldehyde-3-phosphate dehydrogenase)
- GCLC (glutamate-cysteine ligase catalytic subunit)
- GOLGA1 (golgin A1)
- H2BC8 (H2B clustered histone 8)
- HNRNPH3 (heterogeneous nuclear ribonucleoprotein H3)
- HSD17B11 (hydroxysteroid 17-beta dehydrogenase 11)
- JUN (Jun proto-oncogene, AP-1 transcription factor subunit)
- LAMP2 (lysosome associated membrane protein 2)
- MAIP1 (matrix AAA peptidase interacting protein 1)
- MCM3 (minichromosome maintenance complex component 3)
- MLEC (malectin)
- MSRA (methionine sulfoxide reductase A)
- MSX1 (msh homeobox 1)
- MTERF4 (mitochondrial transcription termination factor 4)
- MVB12B (multivesicular body subunit 12B)
- NFIB (nuclear factor I B)
- NOS3 (nitric oxide synthase 3)
- OR2B2 (olfactory receptor family 2 subfamily B member 2)
- PHKB (phosphorylase kinase regulatory subunit beta)
- PRKAG2 (protein kinase AMP-activated non-catalytic subunit gamma 2)
- RASA1 (RAS p21 protein activator 1)
- RNF167 (ring finger protein 167)
- SGF29 (SAGA complex associated factor 29)
- STUM (stum, mechanosensory transduction mediator homolog)
- TANC2 (tetratricopeptide repeat, ankyrin repeat and coiled-coil containing 2)
- TBC1D1 (TBC1 domain family member 1)
- UBE2C (ubiquitin conjugating enzyme E2 C)
- WSB1 (WD repeat and SOCS box containing 1)
- YME1L1 (YME1 like 1 ATPase)

Down-regulated or lower (74):
ACTR5 AIMP2 ARHGAP25 ASB1 ATP5MJ B4GALT7 BTN3A1 CCND1 CD47 CD6 CD84 CD86 CDKL3 CGREF1 CH25H COA1 CTAG2 CTAGE1 DAXX DDR1 DEGS1 DENR DHRS2 DOCK6 EFNA4
EIF4G1 ELF4 EPS8L2 GFI1B GNG11 GRK3 GTPBP4 H1-1 H2AZ2 HHEX HLA-DMA HLA-DRA IGF2BP2 KCNK15 KDSR KIF14 LINC01565 LSR MELK NOTCH1 NPM3 NT5DC2 NUP133 OXCT1 P4HA2
PARD3 PHGDH POLR1HASP PRUNE1 PSMC6 PTK2B RUVBL1 SH3BP5 SLC5A6 TFDP1 ZC2HC1C ZDHHC6 ZNF787 ZNF79 ZNF839 ZNHIT1 ZNHIT3 ZP2 ZPBP ZRSR2 ZSCAN12 ZSCAN16 ZYX ZZEF1
